Organism: Homo sapiens
Source: Harmonizome dataset DeepCoverMOA Drug Mechanisms of Action
Set type: drug perturbation
Association: gene-small molecule associations by differential expression of gene following small molecule perturbation
Measurement: protein expression by mass spectrometry

High expression (98):
HSPG2, NR4A1, PPL, ARG2, MAP2, PDCD4, SYBU, ELF3, CRYBG2, CLU, TACSTD2, SEMA3C, AHNAK2, ABAT, TJP3, VWA5A, PBXIP1, PRSS23, ALDH3B1, PSMB10, CDA, OPTN, NR3C1, IRF9, PARP9,
CAPN5, ARL15, PSMB9, UNC13D, TUFT1, L1CAM, RBL2, SYTL1, LAMB2, DNAJB2, AASS, PIK3C2B, ABLIM2, ALS2CL, ABHD4, CASTOR2, MSRB2, GPC1, EPN3, MSLN, APOL2, FGB, SNCA, TM7SF2, MRC2,
CDK18, NEU1, MISP3, ARVCF, BMP1, FZD2, C4orf33, ANKRD2, RBM47, PGM2L1, DTX3L, ABCC2, SLC44A2, SAMD9, CGN, TRAF3IP2, PXDN, TPPP, ZNF185, ATP8B1, MAP1B, ALDH6A1, SLC67A1, PLEKHG5, TRPM4,
MVP, DHRS1, NOVA1, PTPRU, NUDT18, ELF1, PLCD1, HID1, SULT1A3, ARHGDIB, SLFN5, STAT2, BPGM, CERCAM, STARD5, ABCD1, CDH1, PLD1, HMOX1, HSPB1, TP53, PRSS8, TOM1L2

Low expression (100):
- DUOX1 (dual oxidase 1)
- EGR1 (early growth response 1)
- DUSP4 (dual specificity phosphatase 4)
- DUSP6 (dual specificity phosphatase 6)
- GMNN (geminin DNA replication inhibitor)
- CCNB1 (cyclin B1)
- MAFF (MAF bZIP transcription factor F)
- PCLAF (PCNA clamp associated factor)
- RRM2 (ribonucleotide reductase regulatory subunit M2)
- TPX2 (TPX2 microtubule nucleation factor)
- PIMREG (PICALM interacting mitotic regulator)
- TNS4 (tensin 4)
- CDCA5 (cell division cycle associated 5)
- UBE2C (ubiquitin conjugating enzyme E2 C)
- CDC6 (cell division cycle 6)
- AUNIP (aurora kinase A and ninein interacting protein)
- NEIL3 (nei like DNA glycosylase 3)
- AURKA (aurora kinase A)
- CLSPN (claspin)
- CCNE2 (cyclin E2)
- TACC3 (transforming acidic coiled-coil containing protein 3)
- KIF2C (kinesin family member 2C)
- CDC20 (cell division cycle 20)
- CKAP2 (cytoskeleton associated protein 2)
- BUB1 (BUB1 mitotic checkpoint serine/threonine kinase)
- SOX9 (SRY-box transcription factor 9)
- INCENP (inner centromere protein)
- TOP2A (DNA topoisomerase II alpha)
- FBXO5 (F-box protein 5)
- GTSE1 (G2 and S-phase expressed 1)
- FOSL1 (FOS like 1, AP-1 transcription factor subunit)
- CDCA3 (cell division cycle associated 3)
- CDCA8 (cell division cycle associated 8)
- DBF4 (DBF4-CDC7 kinase regulatory subunit)
- SASS6 (SAS-6 centriolar assembly protein)
- PLK1 (polo like kinase 1)
- MCPH1 (microcephalin 1)
- MCM10 (minichromosome maintenance 10 replication initiation factor)
- KIF11 (kinesin family member 11)
- LRIG3 (leucine rich repeats and immunoglobulin like domains 3)
- AURKB (aurora kinase B)
- KIF22 (kinesin family member 22)
- UBE2S (ubiquitin conjugating enzyme E2 S)
- KIF18B (kinesin family member 18B)
- EXO1 (exonuclease 1)
- CCNA2 (cyclin A2)
- ANLN (anillin, actin binding protein)
- NUSAP1 (nucleolar and spindle associated protein 1)
- DTL (denticleless E3 ubiquitin protein ligase adapter)
- KIF18A (kinesin family member 18A)
- SLC38A2 (solute carrier family 38 member 2)
- PTTG1 (PTTG1 regulator of sister chromatid separation, securin)
- BUB1B (BUB1 mitotic checkpoint serine/threonine kinase B)
- BIRC5 (baculoviral IAP repeat containing 5)
- CENPF (centromere protein F)
- TROAP (trophinin associated protein)
- CDCA7 (cell division cycle associated 7)
- LRR1 (leucine rich repeat protein 1)
- CDC7 (cell division cycle 7)
- SGO2 (shugoshin 2)
- RAD51 (RAD51 recombinase)
- KIFC1 (kinesin family member C1)
- ARHGAP19 (Rho GTPase activating protein 19)
- SHCBP1 (SHC binding and spindle associated 1)
- TK1 (thymidine kinase 1)
- WDR76 (WD repeat domain 76)
- EPHA2 (EPH receptor A2)
- CCNF (cyclin F)
- ESCO2 (establishment of sister chromatid cohesion N-acetyltransferase 2)
- GDF15 (growth differentiation factor 15)
- HMMR (hyaluronan mediated motility receptor)
- TTK (TTK protein kinase)
- TOX2 (TOX high mobility group box family member 2)
- SPRY4 (sprouty RTK signaling antagonist 4)
- CDCA2 (cell division cycle associated 2)
- ADAM19 (ADAM metallopeptidase domain 19)
- ZIC2 (Zic family zinc finger 2)
- FOXM1 (forkhead box M1)
- PRR11 (proline rich 11)
- MIS18BP1 (MIS18 binding protein 1)
- SPDL1 (spindle apparatus coiled-coil protein 1)
- CCNB2 (cyclin B2)
- KPNA2 (karyopherin subunit alpha 2)
- SUV39H1 (SUV39H1 histone lysine methyltransferase)
- PRC1 (protein regulator of cytokinesis 1)
- ECT2 (epithelial cell transforming 2)
- SATB2 (SATB homeobox 2)
- TRIB1 (tribbles pseudokinase 1)
- CCNA1 (cyclin A1)
- RUNX1 (RUNX family transcription factor 1)
- KNL1 (kinetochore scaffold 1)
- SLBP (stem-loop histone mRNA binding protein)
- CCDC14 (coiled-coil domain containing 14)
- ARHGAP11A (Rho GTPase activating protein 11A)
- USP37 (ubiquitin specific peptidase 37)
- AZIN1 (antizyme inhibitor 1)
- MYBL2 (MYB proto-oncogene like 2)
- CDC25B (cell division cycle 25B)
- SACK1D (scaffolding CK1 anchoring protein D)
- HJURP (Holliday junction recognition protein)

Set: AZ 628
Link: https://pubchem.ncbi.nlm.nih.gov/compound/11676786
